# CPC006 HCC515 24H-(e)-capsaicin-160.0

Organism: Homo sapiens
Source: Enrichr library LINCS L1000 Chem Pert
Set type: genes differentially expressed after treatment with a drug or compound
Resource: https://clue.io/

Up-regulated or higher (7):
- EPOR (erythropoietin receptor)
- FGA (fibrinogen alpha chain)
- PWP1 (PWP1 homolog, endonuclein)
- PMAIP1 (phorbol-12-myristate-13-acetate-induced protein 1)
- ATG12 (autophagy related 12)
- C6orf62 (chromosome 6 open reading frame 62)
- TRIM13 (tripartite motif containing 13)

Down-regulated or lower (6):
- AKT1 (AKT serine/threonine kinase 1)
- ANKRD2 (ankyrin repeat domain 2)
- BCKDHB (branched chain keto acid dehydrogenase E1 subunit beta)
- BMP15 (bone morphogenetic protein 15)
- FZD9 (frizzled class receptor 9)
- PGAM1 (phosphoglycerate mutase 1)
